# CPC003 VCAP 24H-wortmannin-10.0

Organism: Homo sapiens
Source: Enrichr library LINCS L1000 Chem Pert
Set type: genes differentially expressed after treatment with a drug or compound
Resource: https://clue.io/

Up-regulated or higher (152):
NR4A3, PRPF18, ADCY9, PPP2R5D, EPHX2, ITGB3, OPRPN, MVB12B, KNG1, IPO9, RFC5, KATNA1, TM9SF1, ITGBL1, DBP, KCNJ5, TNFAIP8, CSK, TBC1D1, AHCYL2, ING1, TM6SF1, NEU2, NPRL3, IGHMBP2,
CAST, COX7A2L, ARHGAP22, KCNK15, CEP76, CXCL5, ZNF10, NCK1, CWC25, P2RY13, OAT, HACL2, PRKX, COMMD8, HLF, TCTN1, CDC42EP4, KDM4A, ICAM2, CACYBP, INF2, ARSD, JAG2, TPI1, MSX1,
PUS7L, IFT74, COTL1, CAD, NUDT9, TIMP3, TNFRSF11B, KRT31, NRP2, TMEM106C, ACAA2, P2RY2, COPS7B, IKBKB, MOG, GPR137, PLPP3, PAIP1, ASB4, IGHM, INO80B, DTNA, PSMD10, TAPBPL, PDLIM4,
TCF12, MTCL1, PTMA, AKAP13, HAVCR1, SOS2, RAB3GAP1, SFRP1, GNAZ, CCL2, CYP2C9, C6orf15, NASP, DENND2D, MLEC, FZR1, TAX1BP1, IL6ST, IL5RA, ARHGEF3, COPZ1, DNMT1, XK, IL16, ITGB1BP1,
ALG8, ST6GAL1, GTPBP8, CTSE, AP2B1, ATP6V0E1, RBCK1, IDH3A, RELB, ABCC5, AASS, ALOX5AP, COPS8, GBE1, WWC2, SYNRG, PPFIBP2, ANGEL2, ICOS, NR3C1, ELL2, SLC25A4, LOXL2, ARHGAP19, NPHP4,
MPZL1, BICD2, FBXO24, NPAS2, DPT, FBXO9, NRXN2, KAZN, GUF1, GNL3L, PRR16, PDE4DIP, PKP3, EPS8, RBKS, ALG12, NRF1, NEUROG3, WSB1, MAMLD1, APMAP, STK38, LGR4, H2BC8, LMO4,
TGFB2, ADGRG1

Down-regulated or lower (108):
- CD47 (CD47 molecule)
- AKR1C1 (aldo-keto reductase family 1 member C1)
- LAGE3 (L antigen family member 3)
- CPNE6 (copine 6)
- DUS2 (dihydrouridine synthase 2)
- HROB (homologous recombination factor with OB-fold)
- KHDC4 (KH domain containing 4, pre-mRNA splicing factor)
- NT5DC2 (5'-nucleotidase domain containing 2)
- CELA2B (chymotrypsin like elastase 2B)
- CALR (calreticulin)
- ATP6V1D (ATPase H+ transporting V1 subunit D)
- ASGR2 (asialoglycoprotein receptor 2)
- DNAJC1 (DnaJ heat shock protein family (Hsp40) member C1)
- ATG3 (autophagy related 3)
- CASP10 (caspase 10)
- BABAM2 (BRISC and BRCA1 A complex member 2)
- ZNF862 (zinc finger protein 862)
- CD86 (CD86 molecule)
- DDX17 (DEAD-box helicase 17)
- ANKRD36BP2 (ankyrin repeat domain 36B pseudogene 2)
- CDKL5 (cyclin dependent kinase like 5)
- RPN1 (ribophorin I)
- GABRG2 (gamma-aminobutyric acid type A receptor subunit gamma2)
- ZSCAN5A (zinc finger and SCAN domain containing 5A)
- SLC3A2 (solute carrier family 3 member 2)
- DUSP3 (dual specificity phosphatase 3)
- BTC (betacellulin)
- FGFR2 (fibroblast growth factor receptor 2)
- JMJD6 (jumonji domain containing 6, arginine demethylase and lysine hydroxylase)
- DHRS2 (dehydrogenase/reductase 2)
- CD2BP2 (CD2 cytoplasmic tail binding protein 2)
- NOP14-AS1 (NOP14 antisense RNA 1)
- PIP4K2B (phosphatidylinositol-5-phosphate 4-kinase type 2 beta)
- STAT5B (signal transducer and activator of transcription 5B)
- GMIP (GEM interacting protein)
- RFPL2 (ret finger protein like 2)
- DEGS1 (delta 4-desaturase, sphingolipid 1)
- ATXN7L1 (ataxin 7 like 1)
- CEBPE (CCAAT enhancer binding protein epsilon)
- CIAO3 (cytosolic iron-sulfur assembly component 3)
- GRK3 (G protein-coupled receptor kinase 3)
- GARRE1 (granule associated Rac and RHOG effector 1)
- DNAJC4 (DnaJ heat shock protein family (Hsp40) member C4)
- NOS3 (nitric oxide synthase 3)
- AMD1 (adenosylmethionine decarboxylase 1)
- CYP20A1 (cytochrome P450 family 20 subfamily A member 1)
- BAHD1 (bromo adjacent homology domain containing 1)
- CACNB1 (calcium voltage-gated channel auxiliary subunit beta 1)
- HFE (homeostatic iron regulator)
- MYL9 (myosin light chain 9)
- ADRB2 (adrenoceptor beta 2)
- GUCY1A2 (guanylate cyclase 1 soluble subunit alpha 2)
- IGFBP2 (insulin like growth factor binding protein 2)
- APOC4 (apolipoprotein C4)
- TIMM17B (translocase of inner mitochondrial membrane 17B)
- LYRM1 (LYR motif containing 1)
- ZSCAN2 (zinc finger and SCAN domain containing 2)
- CNTLN (centlein)
- ASXL1 (ASXL transcriptional regulator 1)
- ASB1 (ankyrin repeat and SOCS box containing 1)
- C2CD2 (C2 calcium dependent domain containing 2)
- GFI1B (growth factor independent 1B transcriptional repressor)
- ZC2HC1C (zinc finger C2HC-type containing 1C)
- ZNF821 (zinc finger protein 821)
- COL4A6 (collagen type IV alpha 6 chain)
- TRAM2 (translocation associated membrane protein 2)
- CLDN9 (claudin 9)
- IGFBP1 (insulin like growth factor binding protein 1)
- ANXA5 (annexin A5)
- ADAMTS9 (ADAM metallopeptidase with thrombospondin type 1 motif 9)
- ZSWIM1 (zinc finger SWIM-type containing 1)
- ARHGAP35 (Rho GTPase activating protein 35)
- RITA1 (RBPJ interacting and tubulin associated 1)
- EGFR (epidermal growth factor receptor)
- ESS2 (ess-2 spliceosome associated protein)
- EIF3H (eukaryotic translation initiation factor 3 subunit H)
- BAD (BCL2 associated agonist of cell death)
- EED (embryonic ectoderm development)
- P4HA2 (prolyl 4-hydroxylase subunit alpha 2)
- BCAT1 (branched chain amino acid transaminase 1)
- KIF14 (kinesin family member 14)
- PRB1 (proline rich protein BstNI subfamily 1)
- RREB1 (ras responsive element binding protein 1)
- RETREG2 (reticulophagy regulator family member 2)
- AQP1 (aquaporin 1 (Colton blood group))
- CIB2 (calcium and integrin binding family member 2)
- FERMT2 (FERM domain containing kindlin 2)
- ABCC3 (ATP binding cassette subfamily C member 3)
- PSME2 (proteasome activator subunit 2)
- IL1B (interleukin 1 beta)
- ZNF91 (zinc finger protein 91)
- ZNF83 (zinc finger protein 83)
- DAXX (death domain associated protein)
- ATP5MJ (ATP synthase membrane subunit j)
- ETV6 (ETS variant transcription factor 6)
- SSTR3 (somatostatin receptor 3)
- ADAM5 (ADAM metallopeptidase domain 5 (pseudogene))
- HTRA1 (HtrA serine peptidase 1)
- FAM120A (family with sequence similarity 120 member A)
- CADM4 (cell adhesion molecule 4)
- OXCT1 (3-oxoacid CoA-transferase 1)
- YJU2 (YJU2 splicing factor homolog)
- FRAT1 (FRAT regulator of Wnt signaling pathway 1)
- ZMIZ1 (zinc finger MIZ-type containing 1)
- ANO10 (anoctamin 10)
- PLXND1 (plexin D1)
- BRCA2 (BRCA2 DNA repair associated)
- PRKACA (protein kinase cAMP-activated catalytic subunit alpha)
